Organism: Homo sapiens
Source: Enrichr library FANTOM6 lncRNA KD DEGs (part 2 of 2)
Set type: genes differentially expressed after knockdown, knockout, mutation or overexpression of the named gene
Resource: https://fantom.gsc.riken.jp/6/

Down-regulated or lower, continued:
MTMR3, NDUFAF2, ADAMTS9-AS2, ETFBKMT, PRR11, TMEFF1, PDK1, BCAR3, RHOJ, IL7R, LOC107984974, ARHGAP29, SH2D4A, MSRB2, RANBP9, POLL, TARBP1, KCNN2, PSEN1, KPNA6, NMRAL1, RALGAPA2, SIL1, MRNIP, MIAT,
LMOD1, WFDC1, CADM1, TSHZ3, WDR59, ANTXR1, EHBP1, COL21A1, CDKN3, HACE1, PSMF1, CCDC90B, TCF7L2, C22orf15, IFT172, DYM, GPHRB, H2BC11, DHX33, PDE4A, BMPR2, STK33, FAF1, RBMS3, EEF2KMT,
GOLGA1, FIG4, LGR4, PTGS1, FKBP3, LY6G5C, UGP2, VPS13B, SCOC-AS1, SLC14A1, SDHAF3, NUDT6, FAR2, CFH, BORCS7, ANGPT1, SFMBT2, CAPZB, FRMD5, PTGER2, ZFAND3, FOXF2, PODN, CDKL1, DOCK11,
IFT56, CADPS2, FAM149A, VANGL1, DNPH1, OSR1, RFX8, STON1-GTF2A1L, CNTN3, TMEM220, FANCF, EPHB4, BCL2L1, ACTR2, DNAJC1, C16orf86, CASP4LP, GNPTG, FAM216A, HHIPL1, P2RX7, SNAP29, GLG1, GULP1, STAU2,
ANKS6, SRPX2, TM2D1, SPTBN1, ME3, SAMHD1, LRRFIP1, PIGO, EXD3, USP20, OLFM2, STK32B, H2BC12L, ATF7IP2, RBPMS, SMAD2, RTKN2, GGA2, KIAA1549L, TRNP1, PTPRK, DHRSX, PALLD, ABCC1, LMF1,
VEPH1, PRKD1, ZEB1, SDC1, SMIM7, CCDC74B, TSLIG3C, GMDS-DT, PPP1R37, DHX40, DNAJB5, FOCAD, GLRB, RBMXL1, WRN, MLYCD, XRN2, ATP13A3, KSR1, THRB, DNAH7, MYO1B, HDAC4, F2RL1, ATAT1,
HK1, BRI3BP, FOXJ3, SMC2, ACTN1, CCDC102B, RNF121, LCMT1, DOCK1, WDTC1, EEF1DP1, DPY19L2P2, THSD4, OXTR, NUDT2, ARHGAP5, ATF6B, KCNMA1, SHOX, LOXL1-AS1, ENOSF1, TGFBR3L, PICK1, PDXDC2P, RASAL2,
MKS1, GCDH, MTRES1, ATP8B2, TNKS, ZNF428, ERLIN2, PARP8, FAM135A, MTA3, PARD3B, PACSIN2, AGFG1, LDAH, DACT3, NALCN, APCDD1, PHF20, MAP3K4, EIPR1, ALPK2, RGS17, HMG20A, ERICH6-AS1, PIERCE1,
GUCY1A1, DMGDH, IFT88, SCNN1D, SEPTIN6, LINC01535, KLF10, SLC24A3, TMEM117, SEC16B, PEX10, DYNC2I1, KREMEN1, NUCKS1, PCSK9, AVEN, HEG1, NFX1, EIF4G3, MARCHF8, CSDC2, CASK, CDC25C, ADARB1, COLEC10,
ACACB, MMACHC, SH3PXD2B, ADAMTS7P4, TRIP4, ZNF232-AS1, AFAP1, ZNF609, ZEB1-AS1, LMLN, LYPLA1, UBE2E2, AP3S2, GSTO2, SLC9A9, PCLAF, ANKRD13A, ZFHX3-AS1, PARVB, APBA1, DARS2, SUGT1P4-STRA6LP, BCAS3, FOXN3, HIBADH,
FAM66C, U2SURP, CENPK, MEMO1, CCNYL1, ORAI2, ZNF653, DOP1A, GTF2F2, KIF6, PGM5, PRICKLE1, GOT2, AFG1L, STT3A, ANKRD44, NEURL1B, TRDMT1, GRIA1, PPL, PTPRA, CPE, CAMK1D, MFGE8, TRIM34,
CLEC1A, FLRT3, RAP1B, IL7, SOS2, LTBP2, RGS10, ATXN7L1, KDELR3, MMS22L, RMC1, SLC38A4, COL8A2, MRPS31, SERTAD4, BRAF, TMEM131L, DM1-AS, CLIP1, SATB1, FAM20B, PAQR8, DDB2, ABRAXAS2, FOXN3-AS1,
SFMBT1, LY6K, DNAAF4-CCPG1, TBC1D8, SCYL1, ENPP4, ADPGK, C22orf46P, RGMA, WDR27, PSD3, PTPRG, PC, SPG11, SLC16A2, SRPK2, LINC01547, SETD3, SMG6, SKA2, COG4, POLR2J2, JAK3, TCTN1, SCAI,
PIANP, LRCH3, TTI1, POLR2J3-UPK3BL2, SIGLEC15, SFI1, SLC27A3, ARMH3, LIN52, OSBPL1A, STK38, RNF182, TARS2, CPSF4, YIPF6, INTS10, ALPK1, PDXK, CEP83, URGCP, CFAP69, LPAR4, LOXL2, VAT1L, ZHX3,
TRIO, LRRC23, LASTR, EVI5, LDLRAD3, COL5A2, CREB3L2, XXYLT1, SCD5, COL1A1, FN1, BLOC1S5, PNPLA4, NCAM1, ABCC9, MAP2, ACP3, MMP17, EML2, FMNL2, RAD50, TSLIG1, HLA-K, PARD3, HMOX2,
CFAP410, TATDN1, ABHD11, MTERF4, TM9SF4, EPB41L5, PNPT1, VPS13A, TRPC1, VTI1A, BOLA3, DPF2, RABGAP1L, PRPF6, RAB27B, DIP2B, AGBL5, HLX-AS1, GKAP1, EPB41, GOLM1, DNAI4, GLT8D2, SIMC1, CYTH3,
DMXL2, AURKB, GPRASP1, MTCL2, TMCO4, SLC35B4, FBXW9, TDP1, SLC25A20, IL4I1, ENOX2, SEMA6A, LIFR-AS1, PLXNC1, KNL1, FAM13B, CDK15, ROR2, DIS3L, PIGN, COLEC12, MIB2, DENND2D, VAMP5, WDR70,
NSL1, CDH11, PAPPA, RASGRF2, STX18, AGO4, MACROH2A2, OSCP1, GPR39, RHOBTB1, RNASEH2A, ARMC8, ZNF141, GXYLT2, STIMATE-MUSTN1, CARF, CSNK2A1, KIF4A, KAT14, FRYL, ADRA1B, NDUFB8, METTL25B, CFAP20DC, PDGFD,
PRUNE2, KDM2B, CERS6, BRD8, PSG4, NIPSNAP1, CLEC16A, RASL12, LMO7-AS1, FNDC4, KIAA0319L, SERGEF, SNCAIP, ITFG1, KLF4, ZBTB17, NUDCD1, SMARCA4, MICAL3, ABTB3, VPS72, RSRC1, KIF4B, ORC2, NR2F1-AS1,
P2RX4, SNX1, PRECSIT, H2AC21, TP53, LRRC8D, IQSEC2, HUNK, SPACA9, FBF1, HECTD4, ITCH, PLIN3, MCTP2, ERMAP, KANTR, RAD54B, PBRM1, SPATA6, MYCBP2, GBF1, AMPH, COP1, SFXN2, NPRL3,
KYNU, PLK4, TTC39C, IFNAR2, SNTB1, UTP20, UBE3C, DGLUCY, IFT54, KIT, MAP3K5, DUSP19, CPA4, IFT38, KCTD20, EIF4EBP1, SYAP1, FOXP1, ST3GAL2, GPR68, IQCE, MTERF3, EPSTI1, RNF213, SMARCC2,
ABR, UPF2, MOGS, COQ2, PGLS, NIPSNAP2, NOD1, SLC25A10, PHC3, ADORA1, KIRREL1, NEURL1, FAM168B, GPR153, PRDX6-AS1, SCN8A, KCNJ5-AS1, ZC3H14, TBC1D19, GALNT10, ARHGAP8, APLF, CREB3L1, DDX19B, ADORA2B,
MCOLN3, PARN, SEMA3D, TCF12, ATG4B, CLIP2, CCDC88A, TMSB15B, RHBDL2, CCN4, MN1, BNC2, CDCA7, CHMP6, CALU, KIAA1549, HEATR5B, UCHL3, PXK, ADCY3, TFCP2, ZFHX3, GGACT, RIMS2, PIGB,
MTMR1, RAB10, CHDH, SERP2, NUMB, GEMIN8, BHLHE41, STK36, NR2F2-AS1, TOX, CABCOCO1, NT5M, TMEM135, ZNF662, YEATS2, GTF2IRD1, ATP6V1G3, NFIC, ODAD2, SKAP2, UGGT2, IMMP1L, RASGRP2, RASA1, TECPR1,
CYB561, USP48, STRA6, TJP2, MIF4GD-DT, CCDC171, FAM86HP, LYRM7, PUS10, HAVCR2, C4orf36, PAFAH2, ZC3H7B, BID, LETMD1, LANCL1, PTPN13, VASH1, OSGIN2, ITGA1, NCAPD2, MRPL11, ZNF623, BDH1, MCC,
DOCK10, MBP, BRCA1, LOC100130207, DOCK2, B3GALNT1, IGDCC4, RAD51B, RGS12, ANGEL1, SNAP25, FAM114A1, FUBP3, BBOF1, DNAJC17, TDRD3, TOX-DT, WTAPP1, NSMCE2, H2AC6, CBX1, YIPF4, MAVS, TBX2-AS1, TEX29,
ABCB4, FAM167A, PRRT3-AS1, ITGA6, SEC31A, PNMA8A, SMO, LINC00654, COG6, SPPL3, CDA, GAB2, UQCRH, TMEM219, IGFBP3, SKA3, PTPN14, NHSL3, RHBDF2, FAT4, PLPP4, GALNT16, STYXL1, ZNF135, LPP,
FARSA, TACR1, RIMKLB, SLC9A7, IL18, FOXC1, DTWD2, MIS18BP1, ZRANB3, SLC8A1, ZNF521, NGF, CAMTA1, TMTC4, ATXN2, GPHRA, RCAN2, CRACD, THADA, NHSL1, LRRC15, WDR73, ZNF575, FOXM1, VAX2,
HAUS4, VWA5A, IL17RE, GOLGA5, DOCK5, HERC6, LINC01278, FOXO1, FAM229B, MPHOSPH9, AK2, FAM193A, KAT8, ZFYVE21, ADAM33, TENM3, TMX2, USP24, ZKSCAN7, LRBA, EIF3L, XPO7, MLLT1, LIMA1, RTN4RL1,
GVQW3, RUFY3, SEPTIN11, FAM13A, C1QTNF2, TEX9, TENT2, TUT4, MAN2A1, SEMA3A, DNAL4, MTCL1, PLA2G12A, LINC00968, SLIT3, USP32, TENM2, LINC01615, RUBCNL, DNAL1, RBL1, RBMS2, ZDHHC21, ASL, ATP8B1,
SCAF8, STMN2, NEDD4L, PDE7A, EFHC1, MPRIP, FXN, ST6GALNAC5, DNM1, TTC36-AS1, HS3ST5, APPBP2, NIPAL3, LEF1, RNA5SP284, FCSK, ZFR, MME, H1-5, GAS1RR, PDGFC, RFC4, NETO2, SLC25A23, TMOD2,
CCDC74A, NLGN1, MAP7D3, CARD10, SNRNP40, H2AC11, IFT22, CRPPA, PHF14, AGO3, TRMT61B, PRKD3, TRAP1, CTPS2, SPC24, RXYLT1, SLC12A9, NCK2, TRAPPC13, ARSG, TWIST2, B9D1, PGAP3, KIF13B, PSRC1,
NIPA2, OPCML, PKN2, MAPKAP1, USP6NL, FTO, H2BC21, BIVM-ERCC5, PRSS3, UEVLD, B4GAT1, DIO2, FER, AUH, SNTG2, EIF2D, PTGFRN, ZBTB14, CXCL12, CSMD2, MACF1, DISC1, SNPH, ABHD6, LRRC27,
CSNK1G1, PKP4, TMEM143, HOXA13, LOC105376805, NDC80, BTBD2, LIPE, GALNT6, ERCC2, PIGM, L3MBTL1, ZFYVE28, STXBP5-AS1, RPA3, VCL, NCOA6, PLPP3, GATA6, CYP7B1, KIAA1614, SLC68A1, NMT1, WDR25, PLEKHA5,
TNRC18, PBX3, DOCK6, LOXL3, IFTAP, NFASC, SBF2-AS1, CTBS, DYRK4, SEZ6L2, TANGO6, PPP2R3C, MAST2, COQ7, PTGFR, TBC1D5, SMARCA1, DNAH5, KIF16B, GNPAT, SPAG16, EPHA3, APLN, SHMT1, SOAT1,
GYS1, STX16, FAM86C2P, PDK3, CHRDL1, DTNB, RAB40B, ITPR3, NKX2-6, PCDHGA4, BCKDHB, ETFA, TXNRD3, DRAM1, MDFIC, RABL3, NDNF, NGLY1, GAS1, XRCC6, ZFP36L2, HSPG2, TTC3, TERF1, PPP1R3G,
SLC25A29, PITPNM3, PRKAA2, FUOM, MAP4K5, R3HDM1, HMCN1, MYPOP, MAP3K3, UST, THNSL2, POLD1, TNS3, THEM4, ACE, PTGER4, ACAD10, TSEN15, PTPRJ, RPGRIP1L, COMMD1, ARHGEF10, FGGY, NDUFS8, SVIP,
TRAK2, ARSB, MRPS17, EDEM3, FENDRR, USP18, LINC00937, CRYBG1, FBXW8, ARHGAP39, TBL1X, PCOTH, GGPS1, SEMA3E, ARL4C, MAP3K14, IGBP1, BCAT1, CIAO3, ENTPD5, POLI, KIAA0825, RSPRY1, BIRC3, NRAV,
IFT52, PRKACA, PPP2R3B, NAPEPLD, TMEM26, NUP93, CLSTN1, APCDD1L, TSEN2, HEXD, SMS, TMEM237, TMEM223, DAB1, CMSS1, FHDC1, MBOAT1, ERCC4, PATJ, MOXD1, ANKRD28, BBS9, TPGS1, SLC1A3, PPP1R21,
AHCYL2, MXD3, GSK3B, ANKEF1, CHRM2, PRRT3, LOXL1, MNAT1, ASB8, B3GALT4, EEF1AKMT1, LRIG3, PRDM8, ZCCHC24, RTEL1, REPS1, ALG14, SPA17, CUEDC2, ITGB3BP, VCF2, RNA5SP283, ANKRD29, LSP1P4, PRR7,
SLC4A8, FDX1, UBE2N, PET117, RNF216, SAMD15, TK2, ASH1L, CFAP36, FAN1, SMYD3, COL5A1, C1orf159, PAFAH1B1, MSH5-SAPCD1, TRIM7, MIR3681HG, ZNF248, AKR1A1, INAFM2, RNF149, PPP1CB, SYNE3, TMEM231, GDF5,
PRPF31, SFT2D1, CLINT1, RPS6KC1, BLTP3A, CFAP184, ECSIT, TTLL5, RAB4B, MACROD1, ZNRF1, UBR1, GTF2IRD2B, SPEG, UPF3A, IDH2, TMEM130, NUBPL, ATE1, PRELP, SRGAP1, ZDHHC14, SSPN, WIPF1, LINC02609,
FBLN7, HYKK, CDKN2A, KLHL7, ARHGEF3, RUVBL2, ZNF76, PARP4, PLEKHA4, CBX7, GINM1, TRIM44, VPS45, FBXO36, QRICH1, H1-3, MED25, MAP4K3-DT, RGN, ITSN2, TIPRL, UBXN11, FGD1, DDX50, TESMIN,
C1RL, TIMCC, PI4KA, SLC30A9, ZNF572, RUFY1, VDR, MIR638, FAM227B, ZNF561-AS1, PTK2B, MSI2, REV3L, FLOT2, NPR3, BCLAF3, DDX11-AS1, CD82, COL8A1, ETFDH, PTGR1, MCCC1, PLXNA2, CROCCP3, NIBAN1,
TMEM161B-DT, SUCLG2, FAM133B, PRPF18, ANKDD1A, SPATA7, WDR35, CHRNA5, NMNAT1, TMEM245, XYLT1, EXOSC1, COQ3, ATP7A, LIMCH1, NCKAP5-AS2, KIFC1, GLI3, CAPRIN2, SLC25A43, FBXO8, NAV1, CDK11B, FGD6, CCNY,
PRLR, ZMYM1, SYT14, LNPK, TBC1D22A, NEK3, EPHB2, COPS4, MRC2, MYB, TRMT1L, NBEA, TRIM2, DLG1, FAM53A, EFNA5, SNTB2, IFT43, ATP11B, CES4A, SYNC, MARCHF9, MEF2C, ANAPC16, SHANK1,
PPP3CB-AS1, GMEB1, AIG1, KRABD4, GARNL3, GRAMD1B, SLCO2A1, HS2ST1, SYCE2, TTF2, ITGA11, ADGRE5, RTEL1-TNFRSF6B, RHOT1, DNAJC6, CCM2, CTTNBP2, STAT5A, PRICKLE2, PHACTR1, C5orf63, INSR, B4GAT1-DT, FABP4, PRKX,
CXCL14, ZBTB8A, CALHM6, TCEA3, ARSD, IL6R, ARHGAP6, TMTC2, C1orf21, CPLANE2, COA1, GRK3, GJC1, SYTL4, DDX51, TANC2, ST3GAL5, DUS2, AUTS2, CFDP1, IMPA2, AGK, EYA3, TPM1, WDR31,
CNOT10, PKN1, PARAIL, FBXL2, JPX, PAPSS2, EHMT1, PAQR4, FGF13, PEX1, RBBP8, ST6GAL1, ARHGAP22, CAMK4, ACSL4, TRERF1, ANKFY1, B3GALNT2, SUCLG2-DT, PALM2AKAP2, SH3RF2, ERGIC1, ZNF429, SEL1L, PBLD,
TMPO, IFT74, SDK1, REXO5, SYNJ2BP, HEATR1, SPIN2A, RNGTT, E2F5, ASF1B, EPB41L1, POLE2, EFTUD2, KCNT2, TRIM7-AS2, IKBKB, DMWD, ADGRL4, NOL10, ANAPC7, TNRC6B, FANCD2, SETD2, MTG1, KIF20B,
CCAR1, PKIG, CDKAL1, UBXN2B, SLC2A11, PRSS23, MAML2, SPPL2A, CUL5, SUGP2, NPAS2, ADAMTS3, C1orf54, PIK3CD-AS2, ARB2A, SHLD3, GOLGA4, ZSCAN23, MAP2K6, LRATD1, RABL2A, TIMM10, PRKCA, DIAPH1, CSRNP3,
CCDC170, ACOT11, DNAAF4, TOM1L1, SLC7A1, OST4, LGALS3, SLC38A10, LOXL4, ANKRD13C-DT, JADE3, NEK11, MAP4, EPHB6, IFT70A, MRPS35, DMC1, ARNT2, PTX3, KCNK2, NFE2L3, LOC105369209, CLTCL1, CFAP300, IFT57,
NUCB2, HIPK2, GRP, PINLYP, FAM86C1P, PLPBP, PHYHD1, POC1B-GALNT4, EPHX2, MARK4, DPF3, SLC35A3, HDAC6, ZC3H6, GALM, MIPOL1, MYEF2, NDFIP1, ACTR3C, CD2AP, CEP170, CDC14A, MELK, RSU1, KIF3B,
MTHFD1L, ALDH1A3-AS1, CUEDC1, SIPA1L3, FBXL7, ENPP2, BACE1, VPS8, ANO4, MAN1C1, ZNF554, CYTOR, ZZZ3, PRKACB, MELTF-AS1, DNAJC22, PABIR3, USP9X, DIPK1A, NEO1, GOLM2, PLS1, RNLS, ZBED4, CCDC92,
SEMA4B, TGIF2-RAB5IF, SUGCT, CHST2, SLC71A3P, PCDHGA9, MIR4999, HLCS, TNFRSF19, PLAC9P1, SGCD, MIR199A2, RAI14, NDUFS4, TRAF3, PCCB, TAPT1-AS1, ANAPC4, MRPS15, TMEM51, PBK, WWC1, MAP3K1, FMO4, KCNK6,
HAT1, DENR, RBX1, CPPED1, CACNA1A, LRIG1, SPATS2L, BTBD9, LOC100128398, STEAP2, MAP2K2, LIMK1, ECE1, CTHRC1, RHOD, LRRC49, CASC2, RGS20, NDST1, TTC28, ERC1, DDX6, TOGARAM1, PLCE1, CTNNBIP1,
ELOVL2, SERAC1, ALDH5A1, LOC105373951, MET, SVEP1, LAMA4, IHO1, ANKLE2, DPYSL3, CDCP1, IMMP2L, DDX49, TTLL1, ECHDC3, TRRAP, FBXO43, GPC4, GPR108, COL6A3, PIGK, STOML1, ROR1, ZFYVE9, ITGBL1,
RGCC, HSDL2, LHFPL6, YAP1, DOK5, PRR5-ARHGAP8, CEP41, CORO7-PAM16, MIR99AHG, PARD6G, NFS1, RPH3AL, MTIF3, TRIT1, S100A10, FNDC3B, EXOC6, TLN2, CCDC169-SOHLH2, ABAT, ETV1, ADGRL2, LRRC61, ABCG2, CNKSR3,
GPC6, SCFD2, PRADC1, ATP1A1-AS1, KCNH1, EXOC6B, TXNDC12, MTX2, SUSD1, ERMARD, CASTOR3P, MYBL1, PANK1, NPAS1, PCNX2, ANKIB1, SRP14-DT, NVL, ACSS3, PPP2R5A, TANC1, HIVEP1, DYNLT2B, UQCC2, GUCY1B1,
SLC35D4, FAM149B1, CTDSPL2, PDXDC1, FOXK1, PYROXD2, MCPH1-DT, CAAP1, TMEM65, TRMT10A, KDM1A, PKDCC, HSF4, RNF150, CAP2, EMBP1, ZNF362, CYRIB, GRIA3, CLIP4, AGMAT, SATB2, ADAM12, NASP, HOXB-AS1,
DPY19L4, ITFG2, BRD10, CLYBL, GPR173, JMY, ALX3, NTNG1, APBB2, COL5A3, MEIS2, UCN, SEMA3B, NUDT7, DEMA1, TNIK, DZANK1, SLC35F2, TRAK1, ABLIM1, NKTR, UBTD1, WDHD1, RAB38, MAF,
FUT8, DHTKD1, VPS9D1, ECHDC2, ZSWIM7, LOC122539212, IVNS1ABP, DOP1B, BTBD1, DNAI3, RMDN3, SULF2, BRD3OS, FOXQ1, SMYD2, KLHDC1, COG5, ACAP2, COL14A1, SDCCAG8, PELP1-DT, TLN1, TCF7, CHD1L, SETDB1,
JPH2, RNF170, TXLNB, HMGCL, CDC123, ANO10, TNFSF4, INVS, NID2, FCHO1, MAML3, DNAJC11, MAP2K5, LONP2, TRIOBP, ATF7, SHTN1, DIS3L2, CIZ1, MARK1, F2R, PPIL4, ECI1, LINC01590, LINC01397,
MAMSTR, TAF3, ATRNL1, PLPPR4, GALNT2, C22orf39, CMKLR2, SHLD2, ARL15, AK5, ATF7-NPFF, RFC5, FAM168A, GUSBP9, SMIM14, RPRD1A, ARHGEF18, EHD2, FERMT1, TMEM80, NUP107, EFCAB6, TADA3, MYO9A, PDXDC2P-NPIPB14P,
MMAB, CA5B, FAM171A1, LRRC20, JARID2, BBS2, TULP3, ZSWIM9, TMEM192, BBS1, CHST11, EXOC4, ASCC3, CCDC8, IQCK, MKX, STK10, ADAM10, NF1, RFX2, BAIAP2-DT, CELSR1, SNX25, PRR4, PLEKHA2,
SLC29A2, RABGEF1, DOCK9, SMAP1, WDFY3-AS2, NPTX1, KAT6B, UBE2J2, AFAP1L2, CREB1, DNA2, URGCP-MRPS24, PPARG, APP, TBCK, MYO6, MACROD2, PARL, SNTA1, CEP162, LMBR1, MOB3A, DARS1, LYRM9, CMAHP,
SH3BGRL2, ATRAID, MYLK, USP54, ATAD2, CCDC30, ABHD18, JAKMIP2, PTBP2, DPY19L2, PDXP-DT, C1orf53, PEMT, MORN2, RRAS2, FAHD2A, ANAPC5, UBE2R2, TES, TAMM41, LSAMP, KLHL22, MRTFB, USP40, PCMT1,
ALMS1, MINK1, CPXM2, GALNT14, PHLDB2, ELFN2, SKIC3, SYMPK, CAMKK2, LOC100130111, CDC27, CCDC122, MAP3K20, GRIK2, KANSL3, ODAD4, RPL39L, PNKD, CEP63, DLGAP5, FBXO9, PAWR, VPS13D, LINC02709, TBL1XR1,
AMOTL1, FBXO17, RECK, LATS1, CAMK2N2, DISP1, DTX4, SIRT4, PDGFRL, BNC2-AS1, SPIN1, CAB39L, VXN, PPIL2, UGGT1, ANK2, COTL1, UBASH3B, LOC105369147, TOP6BL, DDX60, STX16-NPEPL1, DEAF1, P4HA3, S1PR3,
NUSAP1, TNC, BIVM, FBXL17, SIPA1L1, MTDH, FKBP5, KIAA0513, PLD1, MLH3, CDC7, COBLL1, LINC02018, RABL6, AS3MT, PRR16, SLC9D1, CARMIL1, KATNBL1, BBS4, PECR, DRC8, SLC2A10, HMGA2, FMC1,
NEMP2-DT, TMEM175, TMEM234, KANK1, TMEM25, APOO, TRAPPC9, FAHD2B, NDUFA7, SYNGR1, DNAJC19, RIBC2, MSX2, USP15, CUL9, BOC, RNF217-AS1, COPG2, GRAMD4, OGDH, H2AC20, DUSP15, ACSS1, CDKL5, PPP5C,
COL11A1, RPS6KA3, ITSN1, LINC02202, MYPN, STRADA, FRRS1, RILPL1, PFKL, CHRM3, ZNF214, ERFE, C2orf68, CTSC, CDC42BPB, SHLD1, RFC1, FNBP1, MED7, PDIK1L, GPR132, DNAAF10, PPP3CB, SDF2L1, COG7,
CCDC69, ARHGEF39, H2AC13, TUSC3, VPS41, RUNX2, CDC50B, ROBO2, XTBD1, CCDC125, YARS1, NTAQ1, HM13, RHOBTB3, FAM151B, IP6K1, LRRC1, ZNF454, EEA1, SPRY1, SNAPIN, MMD, ST6GALNAC2, LINC00629, GFPT2,
FARS2, KALRN, C1orf220, MED24, DNAAF9, ARMC9, TET1, SSR4P1, WDR62, DIP2A, SLC39A11, STRBP, H1-2, GTSE1, EPB41L2, VIT, ARMC2, ADRA2A, GIHCG, FAM66B, ANK1, PKNOX1, SCFD1, ADK, CCDC152,
TOX2, MTA1, ZNF599, GIT2, EXOC2, MECOM, MPDZ, CCDC149, LINC01085, COQ9, SLC30A4, GSTK1, TSHZ2, TGFBR2, SEPTIN7P2, ASRGL1, NDUFAF8, DHRS7B, SPG21, ATXN1, LIG1, FLYWCH2, PTPRF, STN1, GYG2,
GALNT15, MON2, KDM3B, LINC01117, PACS1, NPDC1, TBX5, BCL7A, MTCH2, TMCC2, ASTN2, PRKRA, ERBIN, EFEMP1, PSCA, MIMS2, TCAIM, PPARGC1A, TP53I11, MRPS28, RPSAP52, SEMA5A, TAFA5, GUCY1A2, ADAMTS10,
SMURF2, MYCBP, MIR1915, DPT, HERC4, AK9, CDH3, FAM228B, LRRC56, STAMBP, PPP2R5C, TGIF2, DYNC2H1, TGFBR3, FAM234A, COQ5, INTS8, ROBO3, NLRX1, GUSBP2, TBC1D12, ADAMTS14, MED27, IFT80, HIP1,
PDS5B, ITGA8, LINC01503, TEAD1, CAMKMT, MBLAC2, NDRG3, CARHSP1, CHN1, KIFAP3, PIBF1, TP53TG1, CCDC106, BOD1L1, UBE2L3, STAC, TASP1, UBAC1, SNHG33, HOXD11, ADAMTS1, WWOX, UBE4A, ACSF3, EEF1AKMT2,
TSPAN5, PLPP1, QTMAN, LIN7A, GTF2IP4, DRC9, NUP62, ZDHHC1, KRT10, CHROMR, PLGRKT, RALGPS2, RIN3, CLEC2D, COL1A2, TMEM107, SUMO1, TAPT1, EDNRA, CENPP, POLR3G, UTRN, MARCHF4, DAAM2, FCGRT,
PDE8A, SMIM19, TMEM44, HHAT, PGM1, CNEP1R1, MRPL46, STAT5B, ASCC1, TPGS2, SLC35F6, MAN2C1, HERC1, APOLD1, DUS4L, FEZ2, OXCT1, ANOS1, NR2C2, ANTXR2, SIX4, P3H4, TIAM2, CDC14B, MATN2,
CCDC24, PIGU, USP4, LDB2, MMP16, ZCCHC7, ELMOD3, PFAS, CHCHD6, FBXO4, NTN4, EPN2, ST7-AS1, BRIP1, ATP6V1E2, ABCC4, ANKRD33B, COL4A5, ZNF75A, ACCS, HAUS1, SLC25A16, PRKG1, LOC100130691, CRTC3,
CRTC1, FOXP2, PUS7L, JAZF1, PPIL6, SMARCC1, ZBTB12, MAP10, ZDHHC17, SH3D19, DIAPH3, SLC25A27, DENND11, IFT27, CCDC167, SHROOM2, LY6S-AS1, WDR41, SVIL, ANO8, TWSG1, LZTFL1, PIGL, ABI3BP, MMUT,
CPM, INTS3, TRMT10B, MGRN1, CDC45, ATP2B4, UFSP2, KTN1-AS1, TPST1, LOC105372522, DOK6, SLC25A13, RIPK4, EP400, ANKRD26, CACNA2D1, ACAD11, CEP19, MIR210HG, NSD2, SPECC1L, CEP112, RB1, TNFRSF21, SREBF2,
PAPLN, PDSS1, LSM14A, GPHN, ATP8B3, SORL1, NT5DC1, PLEKHA6, MSC-AS1, LSS, BAALC, TTC7B, IRAK1BP1, CENPM, DHRS1, CNTROB, KPTN, GRIA4, ALDH18A1, INTU, NMRK1, ZNF608, SUGT1P4-STRA6LP-CCDC180, CPEB3, THYN1,
SYNE2, NR2F2, SGSM2, EML1, ATG4C, IGF2, HS3ST3A1, DAPK1, ACYP2, HDHD5, PRR12, TMEM176A, LPAR3, MIR574, BLMH, FASTKD1, SEC22A, HIF3A, SYTL2, PRKAR1B, LANCL2, ENDOV, HAGH, DPM3, ADGRA2,
MAB21L1, OLFML2B, NOL9, SMAD4, XPR1, FILIP1, ATPAF1, EFCAB7, INTS9, CENPE, CLBA1, GRAMD1A, DPYD, CYP4V2, SLC12A2-DT, CCDC188, LMAN2L, CH25H, GAS6, MBNL3, KLHL5, ABCC3, NUP160, METTL24, ZYG11B,
RBKS, RTF2, SLC45A1, IFT81, MICU2, GLCE, SLC20A2, POFUT3, ZP3, KIF13A, ARID1B, SLC38A11, SNX29, PMF1, SEPTIN4, PEAK1, EXTL2, LRRC34, CHST15, CDH13, METAP1D, FYN, FYCO1, ROCK2, SPECC1,
MB21D2, HDAC7, IGF2BP2, WIPI1, LRRC17, SSBP3, LY75-CD302, MSANTD3, TTBK2, RAB11FIP3, ARHGAP28, NREP, TRMT9B, ATM, PRRT2, CATSPERT, PIK3CB, GYG2P1, SOHLH2, HGF, DNM2, UBE2J1, NBAS, GALNT12, CRELD1,
SUPT3H, FKRP, IL4R, NRP1, ITGB8-AS1, COL16A1, NCAM2, SFXN1, LINC01133, MTBP, USP16, GLYR1, P4HA1, DANT2, CYFIP2, RMI2, GAS7, FLOT1, SAMD13, NCOR1, SNED1, LMNB1, PNMA8B, LOC124900254, FANK1,
DPCD, MEOX2, LTBP4, CDK5RAP1, EXT1, TRIB2, NUP214, PTGIS, PRIMPOL, ALDH3B1, IL17RD, NCAPG2, YLPM1, VPS35L, DGCR6, MAGED4, ETFRF1, SGMS2, MCU, GALNT11, B3GALT5, CUL4A, SMAP2, WNT5B, TYW1,
DENND5B, NEGR1, PPP6R2, GSTT2, PPFIA1, SPIDR, FIBCD1, CDK14, R3HDM2, DAGLB, POGLUT3, LYST, KATNIP, SNAI2, AGPAT4, NIN, VPS16, MINDY3, PPM1H, HEATR6-DT, STAT3, CLDN11, CSTPP1, MAGT1, CD99L2,
ANKRD52, PLCB4, BMPR1A, GRTP1, PID1, EYA1, MECR, COA8, CAND2, SMCO4, PHF3, ENOX1, LINC01775, CARNMT1, XIAP, ARL16, ARHGEF1, CCDC57, VRK2, ASAP3, ATP10A, STAG1, AGAP1, ALDH7A1, BAIAP2L1,
THOC1, TPD52, FLRT2, METTL15, PRTFDC1, AFF3, MRPS27, ZC3H12B, TACC3, NHS, RAMP1, HYLS1, MUC12-AS1, KNSTRN, RARS1, OMA1, LRP5, PCDH7, PDE8B, EHD4, EHD3, ZNF365, ELP3, COPS3, KCNIP3,
ACP6, AK4, SPEF2, SNX6, SIRT5, SERPINE2, DCAKD, ALDH6A1, ERBB2, GHR, SDHAF4, NEK4, H4C11, HRH1, VWA8, PRKCE, FMN2, EEFSEC, WSCD1, ZNF469, ATP2A1-AS1, YIPF2, CACNA1C-IT2, PPP2R2A, ENTPD4,
EPS15, DENND2A, METTL2B, PDZRN3, MYO1E, NSMCE1, FAM218A, TRIDDENT, ZSCAN5A, PRKAR2B, OPA3, PIEZO2, MSANTD2, FCHSD2, HAUS5, C12orf75-AS1, C2orf76, GATAD2B, GPSM2, NARS2, NUP50-DT, CDKN2B-AS1, KLF12, FAM86B3P, ST6GALNAC3,
GMDS, TNFAIP8, KYAT1, LRP6, ARHGAP18, LRRCC1, LAMA5, ISM1, ETHE1, WDR48, AMOT, CTTN, RARRES1, HOXD13, PPP3CA, GOLPH3L, INPP5B, APBB1IP, H1-0, VAC14, KIF3A, ERCC3, GATB, SH3RF3, PDE9A,
TNRC6C, ADGRG6, ATRN, BEND3, MFAP1, RALY, MAPDA, TAOK3, ANXA2R-AS1, PXYLP1, RBSN, HCFC1R1, SRPX, CCDC91, POLK, COSMOC, MCPH1, MXRA5, SLAIN2, RSPH9, MAST3, MYO10, ZNF652, MAPK10, NFIA,
MAP7, ACADSB, ASAH2B, PDE6D, WARS2, ZMYM4, CDYL, VSTM4, SENP6, MZF1, TAOK1, BMERB1, EFCAB11, MSRA, RNFT2, PTPRD-AS1, NDUFB7, OSR2, NFIB, AP3S1, KCND3, USP8, MTOR, SYNJ2BP-COX16, AP3B1,
ADCY9, UBE2D3, BACE2, ADCY6, DENND1A, PYGL, SUMF2, DAP3, PTK7, TRAF3IP2-AS1, TCF25, FANCI, AIDA, ZBED1, SMARCA2, SCML2, SLC35E3, CCDC169, MSH3, GEM, TLCD4, ZHX2, FKBP9, KIF26B, LARGE1,
SIK3, ASIC1, GRIN2D, COPS6, SMARCB1, NHSL2, CCDC89, SGK3, PICALM, OLFML2A, RBM6, H2BC15, AAK1, ARHGEF12, SSBP2, PAIP2B, FCMR, PPP1R35, LARS1, PDE1A, ZNF512, VPS33A, LOC100996437, SESN3, TPTEP1,
TLE1, SDHAF2, NDUFS7, TLCD4-RWDD3, LRCH2, PIH1D2, COPE, GMPR, TNNT1, TAFAZZIN, HPF1, SEMA3C, CAMK2G, WDR83, SRBD1, MPP4, ASS1, ISOC2, FAM86EP, KIAA1217, DSE, TPMT, DNMBP, LCORL, HOXC-AS1,
ELAC1, AKAP13, QTGAL, PIN4, KCTD18, PPARA, RAD51D, DAGLA, COL12A1, CADPS, DCAF10, ZNF713, RACGAP1, SH3YL1, KIF15, CFAP46, TMTC1, HDAC8, ZNF710, TCEA2, BNIP1, KIF9, UACA, BMAL2, CNPY2,
NDUFA3, RAP2C-AS1, UQCC1, SIDT2, KMT5B, RAB29, DZIP3, ARPIN-AP3S2, GREM2, QRSL1, HOXC-AS2, CUX1, COPZ1, TMEM94, TBC1D8B, FGF14-AS2, GRAMD2B, TRIM52-AS1, SYCE1L, SARNP, NPHP1, CEP128, FOXRED1, STK39, MYH10,
PXMP4, ADAMTS15, PLEKHH2, AGTPBP1, LPAR1, PUS7, IQCH, TEX2, ARL3, MARCHF2, KLHL13, RERE, APPL2, ADD3, COMMD3, TCEAL3, RGS7, PROSER3, CDIN1, SPAST, USP13, PCCA, GNB1, MEIS1, RBM47,
MANSC1, LINC01572, MOCS2-DT, TMEM168, ROBO1, MYOZ3, PAAF1, WWP2, DENND4C, FSIP1, RIPOR3, LAMA2, CEP250, PHF21A, NHLRC2, OSTF1, ATG10, RNF130, MAN1A1, TMEM116, SNHG31, C17orf107, HNMT, STON1, PITPNA-AS1,
ODF2, ZNF395, LTBP1, TMEM254, SDC2, KMT2C, PCSK7, CAMK1G, PSMD4, PCDHGA7, PDPN, PRR5, RPA1, CDK19, CCDC124, DFFA, SMAD3, MIR1915HG, GTF3C2, ZNF236-DT, CABLES1, CCP110, SLC23A2, PRDM5, RAB15,
LINC02802, GSAP, RPAP1, MITF, FBLIM1, DCLK2, HACD3, YY1AP1, SPTLC3, PRIM2, EMX2OS, FBXO16, CCDC180, H2AC7, LYRM4, RTN4IP1, KRT8, MINCR, DIAPH2, PHLPP1, GPR107, IMPACT, THBS2, RIPOR2, SCCPDH,
U2AF1, ARSJ, PRRX2, MYOF, LINC02166, SIPA1L2, DYNLT1, CEMIP, MAP4K3, SETBP1, PITPNC1, OSBP2, NTNG2, HEMK1, PITPNA, SIAE, MOK, JHY, ADAMTSL1, SHF, IFI27L1, H2BC13, H1-4, MYO18A, LPP-AS2,
AKAP9, MYO5A, FAM110B, SERINC2, STXBP6, PRORP, AP2A2, DPH5-DT, RASIP1, ARHGEF6, CXCL1, UBA2, LACTB2, ERLIN1, ARHGDIB, IRAK3, CCDC80, PTDSS2, STX8, MICU1, FARP1, KATNAL2, BIRC6, UBE2E1, WNT11,
CCDC138, PTPMT1, BRINP1, CCBE1, EVI5L, RALGPS1, UBE2V2, SRPK1, TRIM37, NXN, RPS6KA2, BCR, RAB6A, RHBDL1, BATF3, SLCO3A1, FRY, ITGA9-AS1, PUDP, MPP2, MROH8, IDNK, NIPAL2, HACD4, TFDP2,
TCIM, PHKA1, UNK, NAP1L3, LOC374443, ZNF285, CRYL1, FRMD3, PDE1C, TRPA1, HDHD2, BPTF, KAZN, KCNMB4, CREB5, TMEM17, BCL7B, ANKRD13B, BLM, RORA, CD83, MSH5, PPP2R3A, USO1, LIAT1,
MEST, ATP11A, MED11, RUNX1T1, ICA1L, HECW2, SLC4A4, LY75, KCNS2, CLEC3B, EARS2, TMEM67, PTPN21, CHP1, DET1, ATP9A, CCDC40, SLC1A4, MARK3, MED13L, SCMH1, CFAP263, FAM222B, PRKRIP1, FLJ12825,
TJP1, GPR155, HACD1, IFT70B, CPSF3, DDX46, CIMAP1B, KIAA0586, SENP7, GALNT5, TECPR2, ZC4H2, SPECC1L-ADORA2A, MAP3K10, RILPL2, KLHDC10, PRKAR2A, LRP1, WBP1, GLIS3, RASGRP3, DCAF1, RAD51C, CORO2B, RABEPK,
CACHD1, COMMD3-BMI1, TRPC6, PACS2, NTF3, NUDT17, BORCS5, SLC9B1, OIP5, ZFP90, NCKAP5, PLEKHM3, SAMD4A, RNF2, MYO1D, SYNE1, SYT1, ZNF793, H6PD, PPIL3, PREX1, RGL3, SLC7A14, EBF1, SLC9A8,
CC2D1A, SMIM11, DHFR, SBF2, C9, TENM4, PTPRD, NTM, TMEM42, CIT, ENPP1, SWI5, ERGIC2, SHARPIN, ATP6V0A1, BLOC1S5-TXNDC5, RABL2B, MOCOS, METTL2A, EPB41L3, SORD, MAP4K4, NICN1, FBXO42, POC1B,
RBM3, CCDC34, MRPS33, CDHR3, MAP6, RAB8B, HMBS, RAPH1, LINC02210, CLMP, DYNC2LI1, CYP20A1, ANKS3, CC2D2A, AGPS, ASB13, MIX23, EIF4E3, MCUB, ERICH5, PTPN4, SELENOF, PRPSAP1, SPHKAP, MAGI1,
PABIR2, REEP3, WDR44, CPXM1, SHANK2

Gene set: RAB30-AS1-ASO_G0246067_AD_06-DEGs
